Screen: Cell-essential genes and growth restrictive genes in A-549
Species: Homo sapiens
Database: BioGRID ORCS
Description: KO of genes with a negative score results in depletion, while a positive score indicated enrichment
Cells: A-549 (Non-Small Cell Lung Adenocarcinoma Cell Line)
Setup: Timecourse, 5 Days
Phenotype: cell proliferation
Library: GECKO v2 (CRISPRn, knockout, Cas9)
Format: Pool, positive and negative selection
Genes scored: 3665
Analysis: MAGeCK-MLE
Hit criterion: Score.2 (FDR) < 0.05
Study: Gobbi G (2019), PMID 31406246

Hits (3662):
POLR3H, H2AC19, CDC16, POTEM, TRAPPC4, CSTF1, SOD1, SRP14, CENPM, TP53RK, AK6, MED14, TRAPPC11, RPS28, TPX2, ELP6, GOLGA6L22, ELP3, DDX56, TMA16, CDS2, POLR3K, USP17L5, HEMK2, ALG2,
EXOSC2, SPDL1, SBNO1, SRP54, UBE2I, GINS2, CSTF3, FARSB, ARIH1, YARS1, MCM5, SNRNP35, BRF1, MED8, PLK4, NAA25, TEDC1, PSMG4, GRPEL1, CHEK1, COPS4, HYPK, SRP72, VARS1, FAU,
HARS1, MIR4769, POLR3C, SKP1, RPS23, SPOUT1, CAPZB, SHQ1, ATP2A2, PYROXD1, SMC2, RBX1, PPP4C, MIR3156-2, MRPL41, EIF2B2, UBE2M, GPN2, SNRPC, CSK, PRPF38B, TBCD, IARS2, DPAGT1, MYH9,
YKT6, SLC39A7, NSL1, SF3A2, PAK4, CRCP, ALDOA, PPM1D, HAUS1, SPCS3, MYO10, HUWE1, RIMBP3C, VCP, CCT8, QARS1, CDC26, NCAPD3, GLE1, RPL24, PKMYT1, PAK1IP1, RBM17, ANAPC4, DUS2,
TSR3, PMPCA, NUP153, SEC13, CDCA8, LYPD4, RPL18A, TIMM23, NUF2, GFER, SPC25, EIF6, PPIL4, IMP4, EIF3D, COPS2, RAD51D, CUL1, RNMT, MRPL3, PACSIN2, SS18L2, BLTP2, H2AB1, SYMPK,
CRK, INTS8, POLE2, MIR548I3, TTI2, CENATAC, DDX20, POTEJ, NOP9, SLC7A6OS, PHF5A, YY1, EIF5A, SNAPC2, RFT1, ANAPC11, TSR1, CCT2, NCAPG, HNRNPU, PSMB3, XRCC5, SINHCAF, CCNK, POLR1B,
NFS1, RHEB, PSMA5, GTF2H2, HSPA14, RAD9A, CIAO2B, MTG2, ZNF580, EIF2S1, GTF2E2, EIF4A3, RABGGTB, DNAJA3, DHX33, TBCA, EWSR1, LETM1, MIR629, PSMC1, URGCP-MRPS24, XRN2, CSNK2B, FARSA, POLR2C,
RPL12, PPAN, EIF3I, CHMP7, DHX36, TANGO6, UBA1, CDC7, TXN, GTPBP4, CEBPZ, SSRP1, MIR6849, DDX1, CDK12, PRMT1, CWC15, SMC6, PDCD11, MMS22L, DDX49, AGAP5, BCL2L2-PABPN1, MRPS21, HUS1,
MIR7108, EIF3E, EMC9, CYP2W1, TRERF1, LRG1, ARHGAP11A, PRDX1, DCTN4, GINS1, TUBB, TBP, IMPDH2, RPL13A, PUM3, YEATS2, TPT1, RPL14, POLR1E, TOMM20, PIGW, EXOSC10, TMEM202, H3C8, RRP9,
PCF11, COG3, EIF1, PSMC5, ATAD3A, DDX59, WDR82, MRPS7, PSMA3, KNL1, GTF2A2, PUF60, TNS3, ANAPC5, EIF2S3, MRM2, ADM5, TTC27, PDCD2, DCAF13, ATP5ME, UBL5, WDR18, MED30, NPAT,
DAD1, CPSF2, NDUFAB1, SNUPN, UXT, DIS3, RPLP2, EXOSC1, RPL38, SNRNP48, RBMY1F, AFG3L2, MIR3661, EIF3M, POLD1, CDC45, RBM39, EIF4G1, TDP2, SNRNP200, CENPW, NUP58, ALG13, TEAD1, OSGEP,
GINS3, SEC61B, ABHD17A, PLK1, TARS1, DYNLL1, CTU2, SCO2, BCAS2, MOCS3, MYO18A, ATP5PO, TSEN2, KRTAP2-4, ENDOV, ARL2, GPX4, DDX39B, SPOP, ADGRG1, MIR3159, UTP15, FKBPL, LARS1, LZTS2,
HNRNPK, RPL3, CHMP2A, TAF1B, GFM1, PRPF38A, MFN2, LGALS7B, USO1, ZNG1C, VWCE, MRPL37, ZBTB17, MAK16, TOP2A, RSL1D1, MRPS18C, MIR939, TIMM50, TUBGCP3, RCC1, NIP7, CDY1B, CTCF, MIR518F,
PTPMT1, MCMBP, FDX2, JMJD6, STT3B, RPP38, RSL24D1, BANF1, SMU1, H3C14, GOLGA6L10, RPS24, PSMD2, SRBD1, RARS2, NUBP2, AIRIM, MBD3L4, IRS1, ROM1, CPSF3, PSMD4, WDR3, CDK9, MIR149,
SEM1, ATP5F1A, TBC1D29P, GNLY, FNTA, ABCB7, DDX47, UBOX5, MED27, PRPF8, MRPL9, PSMC3, POLR1C, PTTG1, TBC1D3, PCNA, MRPL39, UPF1, NAA50, TMEM11, ANO9, DHPS, RPS15A, MRPS23, THOC3,
PTK6, TRPV2, ARFRP1, ARHGAP33, WDR74, BRICD5, INTS9, MIR6890, CYTH1, ZBED2, MRPL47, CTDP1, ARGLU1, FIP1L1, AHCTF1, ZEB2, YARS2, MIR1184-3, POLR2E, WBP4, MRPS35, MAD2L2, SVOPL, ARHGAP11B, ACP4,
SMC5, PSMD6, WDR44, POP5, EIF2B3, DUT, YME1L1, SMC3, CRACR2B, STT3A, RRP36, COQ6, MIR6800, EVPL, MIR4509-2, NPM1, ERCC3, MRPL10, OR10H4, LARP4, MYC, CTAGE4, FCF1, NARS2, MRPL18,
RPL19, ENO1, LINC03124, DCAF1, TRAPPC8, LSM11, TCAP, HEATR1, 100500815, NELFCD, DNAJC8, NOL8, RMP24, GALR2, PPP4R2, TPGS1, HAUS7, SMC4, CWC25, MIR3156-1, SUDS3, SSTR2, MIR1973, RSPO4, POLR1G,
NOP58, PPA2, VEZF1, TRMT5, DBR1, MIR6165, PSMB1, STX4, ACTG1, DHX9, VHL, IRF2BP1, MIR483, THAP1, CHRFAM7A, SEC61G, POLR2J3, KMT2D, RUVBL1, PSMD14, PRC1, NIFK, METTL1, XRCC6, NUP62,
ELOC, TYMS, WDR46, TRA2B, CT45A2, MSTO1, PYROXD2, ALG14, MAL, SUMO2, MIR4726, MCHR1, PRR19, NKX6-3, MIR6783, NOP10, DNMT1, RPL37, PSMB7, ISYNA1, TAF2, SFPQ, MAGEA9B, RNF144B, ANKLE2,
POLR2H, FITM1, ISCU, NOP14, KRTAP4-4, PHB2, TRAPPC3, IGBP1, TBC1D3F, FURIN, RPS11, DDX5, ELP1, NFYC, ZNF689, SLC4A2, PSMG2, PGAM1, RGPD2, PAM16, DHFR, USP7, MIR1228, CASP2, POLR3E,
SCN1B, PPY, MIR6880, CCL21, DDOST, MIR6510, CENPL, SRP9, THOC7, NELFB, RPL7A, TUBE1, RTCB, TEDC2, TMCO6, KRT25, F2R, MIR4516, TMOD4, TUBG1, NUP88, PSME3, PECAM1, ELMO2, TMED2,
MIR520C, UTP14A, RANGAP1, IGFLR1, ACTB, LCN15, TLN1, GNL3, SOST, NUP205, OR9I1, ANXA8L1, CCDC97, MIR7111, FH, EXOSC4, TENT5C, MGRN1, GTF3C4, MRPS30, MRPL57, NAA10, PTX4, URB1, MED21,
INTS15, RPL13, MRPL48, MIR3185, TOMM40, NDUFS2, RPA3, MAP3K7CL, RFC5, HSPE1-MOB4, PSMA4, PSMA6, CES4A, TAF11, LIN52, RPN2, CLEC18C, MRPL49, CTU1, PET100, SNRNP27, ZNF782, DIDO1, H2BC21, PRELID3B,
KPNB1, PSMD3, AXL, FUOM, PPIAL4D, GABPB1, LSM7, PPP1R12C, NCAPG2, MIR4784, TCP1, GPN3, PPFIBP1, NDUFB10, RRAGA, NUCLEOLIN, SPATA3, KDM6B, MIR6891, GOLGA8O, TUT1, ATP5MF, DDB1, ANAPC2, KRTAP10-12,
SPAG11B, TRNT1, PFDN2, MRPL4, TCTN2, PRSS57, MIR4311, MAML1, MIR2054, KLF16, LMNB1, AATF, NOL12, HCFC1, SNAPC5, SSB, PCDHGA7, GABPA, PNO1, NOB1, UQCRC2, RACK1, NDUFV1, WDR55, RPS25,
DUSP4, XRCC2, ARMC7, CDK11A, MIR378A, XPO5, RPL27, DHDDS, CHMP6, MIR4435-2, DBI, EXOSC6, MIR5591, PSMG1, RPL4, DNAJC27, DIMT1, ZCRB1, PINLYP, PRSS21, MASP1, GINS4, RABGGTA, NAE1, RPS16,
GOLGA6C, BCL2L10, MEN1, CCNA2, SELPLG, CHRNA7, ACTL9, GRIK5, TBL3, EXOC7, MIR4467, OR4F16, METTL2A, ELP2, POLR2J, ZNF514, HCFC1R1, MIR150, ARSG, DDX18, NFYB, NDUFS8, PISD, ICE2, TNFSF9,
RPL37A, TIRAP, KISS1, POLD3, RPS13, SOD2, CABP2, ZNF71, TRMT10C, ALG1, INTS6, WDR87, IPO9, FKBP1B, BRCA1, HSPA9, SUPV3L1, RBMX, MIR527, HCN1, TRPV6, MAVS, SRSF10, CENPI, SOX9,
RDM1, PCBP2, PPP2CA, TMEM54, AFG2B, EIF2B5, RPSA, SLC68A1, OR1J2, VPS25, RARA, OGFOD2, GALNT9, AKAP3, LIG1, LYRM4, MRPS10, CFAP298, PPRC1, NEDD8, KLK6, MIR4771-2, SP1, ZNF343, HSPE1,
RIOK2, MIR4446, MIR297, ATP5PB, TRMT6, SF3B1, PFDN5, EP400, ERGIC3, ZSCAN4, RPAP2, MIR6804, SPAG5, GPS1, PTK2, PTCH1, NAPA, RPF2, GATD1, LRPPRC, FOXRED1, DCTN3, ZNF28, ARCN1, PRIM1,
PSMB5, 102465752, LAS1L, MEOX1, COA1, CTNNBL1, MCM2, CUL2, TSPY3, TAF12, CNTNAP1, RUSC1, ARHGAP19, DNLZ, VIRMA, PRPF6, PSD4, DDX46, PGAP2, MIR8072, TUBGCP4, ZNF324, CLNS1A, COPS8, XPO1,
LIPE, TAF6, ZNF808, CHST13, INO80C, OS9, TARS2, EXOC1, LONP1, RNF111, DNMT3B, VPS13D, C16orf54, SELENOS, PTCD3, TAF1C, MIR6879, MIR8069-1, ACADVL, MIR4262, PDE4DIP, EXOSC9, CIAO3, TMEM245, KRT17,
MIR548AK, DDX3X, LIN37, VRK1, MIR1199, VPS33A, ELAC2, CCDC62, EXOSC5, SLC39A10, CIRBP, NOP16, NOP2, SF3B5, ERH, ADAT3, RAB4B, RPL27A, EID2, KRT24, MIR6500, CHMP4B, ARPC3, KIF4A, FAM187B,
TRIAP1, NDUFB11, NUS1, LSM4, RFC3, EDRF1, PCYT2, MRPL53, SAMD4B, SIGLEC12, DDX28, EIF3J, MIR4267, RGPD5, TTI1, TXNL4A, KCNK13, GTF2H3, MIR6878, FFAR4, CCDC85A, SLC25A47, SPDYE1, SAE1, NOC2L,
MIR6727, DENR, PTPN23, RNF31, IKBKE, SOCS3, POLR1H, SNX8, MCM4, UBE2G2, OR51Q1, PTGIS, UNC119, NCBP1, ZBTB11, DUSP26, AGXT, LHX3, TADA3, JDP2, MIR3180-1, PPFIA1, TOMM70, RNGTT, CCL17,
ABHD15, MAP3K10, BUD31, FTMT, NFYA, RPUSD4, ZNF100, PAF1, UBE2D3, HOMEZ, ADGRA2, EXOC8, H2AX, PLPP2, PDCD2L, SUFU, MRGPRX3, TIMM13, ZNF579, NUTF2, AASDHPPT, TEFM, TMEM238, HNRNPUL1, CSNK1E,
CLDN9, TMOD1, TSPAN33, SMARCA5, MED9, RGS19, MIOS, ELOB, TPPP3, NOSIP, ADAM11, EEIG1, RHOF, BRD4, PCSK4, MIR4430, SART3, CCT4, TUBA1B, HNRNPL, NUP93, INMT, PCGF1, RAC3, TXNRD1,
SOX10, ZNF777, CTSH, MIR4283-2, EML4, CDC6, AP2A2, 100500840, MED22, EIF4A1, NYAP1, GTF2IRD2, DDA1, ZNF500, UNC45A, RPL8, RGS7, TKT, SEC61A1, KIAA2012, ROCK2, PPP1R37, GRAMD2B, HDAC2, PLAAT3,
NOLC1, TNFRSF13C, MIR6784, PPARG, SNX21, ATP2A3, ORC6, POTEG, MRPL33, CAT, ALLC, DGCR8, CLMB, FERMT2, PAK2, FUT6, OR6S1, REX1BD, TRIM6-TRIM34, TBCC, ZNHIT6, DDX41, ALG5, AURKB, CCT3,
FSTL3, ETV1, H3C15, UNC13D, GHRHR, LARP1, NAT10, SEC14L5, POLR2F, MIR128-2, DBN1, MIR1255B1, MIR4690, HAUS8, WDR33, FADS1, REPS1, WDR5, ZSWIM4, APOC1, TAF5, PAX3, STRAP, IGF2BP1, ZPR1,
MIR3621, DTYMK, FAM170B, DAGLB, SERTAD1, TUBGCP6, CINP, MIR6089, HACL2, AUNIP, DYNC1H1, RPA2, DHX8, CXCR5, SNRPG, KMT5B, PROKR2, NRBP1, SREK1, RGL1, MED28, MIR6782, THAP12, RBMS1, MVD,
COLEC12, COPS3, RPL9, RPP40, HJURP, TAPT1, CHST3, RBSN, AARS2, SDCBP2, MIR7975, TRIM43, SCARF1, MIR6791, TSR2, MRPL12, NOC4L, SLC12A5, TADA1, PLEKHG4, HDAC3, SRSF7, PRKAB1, KRTAP13-3, IGSF3,
AKAP13, ZNF225, TM4SF4, PSMD12, KRT35, TMEM170A, PNPT1, PSTK, MIR5001, GJB2, AFMID, TBC1D16, OMP, NOM1, RPL7L1, TMEM190, MGAT1, KCNJ9, GGNBP2, MCM3AP, ILK, KRT13, PGAP6, RMP64, HNRNPUL2,
SAT2, PRPF19, MTRF1L, RAB10, MRPS12, RPN1, TEX10, LINC01465, APOC2, MIR5706, TSLIG1, RBBP6, MTG1, H2AC14, SEC24A, MTREX, AEBP1, LIMD2, NSMCE4A, SLC31A1, TAMM41, MIR4749, OR2T2, FOXA2, CSTPP1,
MIR1226, PCDHGB5, PCSK2, LAMB2, SCIN, APEH, TBR1, NELFA, CYFIP1, MIR562, SET, PDE6G, CCSER2, C3orf38, BCL2L2, TSFM, TAF3, DCAF12, H1-5, RALGPS1, TTYH1, DHX16, SPAG4, UTP18, SETD1B,
JAG2, SRPRA, MIR7-2, VARS2, SPC24, MIR140, MIR6127, NME3, SASS6, AIFM1, GPR142, TYROBP, MIR625, ZNF264, ZGPAT, GGT6, FAM237A, HOXC4, TEAD3, CCND3, MIR4707, ANK1, ZCWPW1, PPP1R8, GUK1,
USPL1, LARS2, EIF1AX, KRTAP4-8, RTF2, POP4, NOL4L, POLRMT, MIR3198-1, ETF1, PPP2R3C, MIR1249, MRPL34, ATP4A, COG8, EXOSC7, RNF144A, TP53BP2, MYPN, CYP26B1, MIR4291, DCTN6, HDGFL2, PRELID1, MANF,
UTP3, PTCD1, CLCF1, GTF2B, NAA15, GREM1, POLR3A, TMEM235, SYCE3, MZT1, LCP1, SIVA1, RFC4, ADAMTS7, RPL39, ALDH1A3, CRYBA2, MIR3168, LCN10, CLPTM1, HSPA13, LSM14B, PLXDC1, ACSF2, PABPC1,
MIR5193, TOR2A, ASXL2, NUP155, CNTNAP3, HSD17B10, ELP5, TBC1D10B, KLK5, CEP192, DDX52, PILRA, FBXO41, INSM2, MICOS10, MTRNR2L2, TSPAN16, PLEKHJ1, CAMTA2, EPOP, ATP5PD, TIMM44, MDN1, ARHGEF28, UBAC1,
SF3B3, CCDC9, UBE2Q2P16, NIT2, ZNF419, RPS19, SYT3, UCN, TTLL3, PHLDB2, NAA20, ZNF155, SLC22A25, LSM5, KIF19, NEMF, PSMC4, PGD, DLG5, EPO, SLC6A8, SLC12A9, GALNS, ARL11, NDUFA6,
SDHD, AP3B2, MIR451A, RPLP1, UPK1A, KIF20A, HSP90B1, HMBS, CRLF2_X, PIK3R4, NOL6, CYP4F2, DLX4, TBL2, RHPN1, YTHDF2, NT5C, SFTA3, KIF2B, PSMG3, MIR7515, GP1BB, CILP, INCENP, KIF2C,
MIR6799, SMAD3, EHD2, PRLH, MAP3K14, SLC28A1, MIR302A, FOXI3, FAM171A1, MIR4647, RASAL3, TPR, LRP3, INPPL1, MRPL45, RECQL4, MSMP, DET1, KIAA1191, TRAF3, MTMR10, H3C4, C16orf95, UBA3, TMEM150A,
SNRPA1, COL6A3, MIR6797, TAF5L, ELP4, KLK8, TRIM63, VMA22, TM9SF1, CAPN12, MIR4646, COMMD2, F10, CLDN14, RPP21, MYO7B, RNF103-CHMP3, RBM23, FAM50B, MIR204, SGSM2, ATP13A1, ITGAV, LHX1, ARHGDIG,
GMPPB, AFAP1L2, MRPL24, WIPF2, DUSP19, BATF, USP17L11, PLIN5, SRP19, DAP3, MIR4432, UAP1, MRPL50, MIR548AH, GGPS1, LGALS4, EXOSC8, CLDN6, MRPL13, KIF6, TACC3, MIR3178, CPA5, RPA1, TMIGD1,
LGALS9C, CALD1, ABHD17C, MAP3K19, GDF7, ZBTB9, B3GALT4, LSM6, SULT6B1, TDRD5, NEU4, ZNF335, CYLD, C1orf21, PSMD7, MDM2, KRTAP9-2, ACTR6, RNASE2, LRRC37A2, SERPINI1, IGLON5, NCAPH2, PPP1CB, EDDM3B,
MAD2L1, WFDC6, SNRNP25, FAM131A, ZNF513, BRD9, PIGS, NECAB2, SRSF2, MAMDC4, UPK1B, TNFSF12, KRTAP29-1, SLC11A1, EPHX2, MAPKAP1, PDIA2, DCPS, ZNF783, RPS29, CHST11, EEF2, SRRM5, OGFOD3, MYO7A,
RIF1, MIR549A, DMRTC2, CPSF4, FMO5, EIF2S2, HTR7, UBQLNL, KRTAP5-10, MIR3615, MPDU1, MIP, SNU13, DOCK5, DLX3, PTPN5, SLX4, NUP43, MATK, NPAS2, FAM3A, TSGA13, FADS6, PPT1, TRPM5,
PABIR1, CIB1, MIR548N, GABARAP, FPGS, COX5A, PAXBP1, KIAA0513, RTRAF, OR4K2, CD300LF, CFAP184, CEP170B, VSX2, DKC1, RAB25, ERF, ASB12, PSMD8, SP6, KIF2A, PCDHGA2, CTAGE9, AMER3, LINC02875,
SNRNP40, LRATD1, SNAP23, CLN6, TKFC, GAMT, MIR921, MTOR, SSX2, SNAPC3, HERC1, MAU2, GPATCH4, COG2, LAMTOR3, CHAF1B, LRP5, CEP295, MRPL23, FARS2, RASGRP4, POP7, APCDD1, RABL6, MIR3682,
TIPIN, ZNF148, CR1L, LRFN3, CCDC47, BLVRB, RRP15, PMPCB, THUMPD2, CNTNAP3B, WDR43, GSTT2B, FANCA, IFNL4, EXOG, PDCD4, NTRK1, MIR6877, C20orf144, DLX1, ST7, CXCR1, PNN, OR2M2, NIN,
EIF1AD, CCDC106, NFIL3, IGF1R, SKA1, GPT2, PRPF31, SEPHS2, LASP1, STUB1, NDUFV2, GPR31, GLIPR1, RPS14, CTAGE15, DLGAP2, PITX2, SLC12A4, SPIN1, MRPL55, METRN, TRPM4, CHCHD6, IL1RN, MNAT1,
CLTB, ZNF174, GEMIN7, EFNA1, MYO1A, WWP2, SHC2, ECD, MEF2C, KLHL36, TSEN54, EPHA4, LRSAM1, TIMM10, PPP1R11, MXRA7, CLEC16A, BNIP3, MIR637, BAP1, MIR609, MRM3, DMAP1, MIR521-1, STRADA,
FLT3LG, HELZ, TMEM101, AMN, DBF4B, RNF168, PIEZO1, TSSK6, RETREG3, NOL10, KTI12, MIR600, CLPB, MED11, BSND, EDF1, CNOT3, RPS27A, LRR1, ZCWPW2, SIRT2, HEXIM2, RHOT2, KIR2DL3, DARS2,
ZNF70, ZNF233, DPM2, GNA12, MLST8, SIL1, DYNC1I2, ENTREP2, DDX54, COPA, ATP10A, AFG2A, MAT2A, ALKBH7, PTPN3, LAX1, PPM1G, PLPP5, RCL1, B3GNT9, MIR4651, CACFD1, TSPAN11, CHRM5, GCC1,
PML, 100616217, SIGLECL1, RABL2A, MRPL58, PNMA1, TWIST2, CDIPT, PPP6C, IFNL1, SLCO4A1, PI4K2A, DHRS13, CPOX, CD207, KCNQ2, TRIO, RBM14, OSBPL5, COX7C, SLURP1, MED29, RNF167, OXA1L, TCF25,
TUBGCP5, SRRT, LAMTOR2, ZBED10P, HNRNPAB, CLASRP, SSBP2, PELO, TPPP2, NAT8, GNL3L, C5orf52, TPI1, TTF1, PNKP, USB1, H4C3, RNF38, CDK5RAP2, NSMCE2, SARDH, NUP133, AGXT2, OLIG1, CST5,
MMP15, MIR6736, TGFBR1, FKBP10, POLR3F, BRSK1, C19orf12, PEMT, C5orf34, FOXA1, PPP1R35, MPO, LRRD1, WEE2, UTP23, PRAMEF15, MRPL38, DAXX, TYW1, SLC7A10, MECR, XYLT2, TGFBR2, HYAL3, NUDCD3,
NLRC3, PXK, PFDN1, PRAP1, POTED, MAPK8, MIR6869, ORC5, MRPS14, TM2D1, GLP2R, TIMM8A, LRRC43, CPA3, DHRS2, MIR4751, MIR5703, TBC1D30, TDP1, MIR6893, GEMIN5, RBMXL2, FOXB2, CD27, MASTL,
SAFB, RHOXF2B, HERC2, NCF4, CNRIP1, CDC23, CST8, KDM8, DHRS11, YIF1B, NBPF1, ABT1, SMPDL3A, MIR6866, NLRP6, ADGRG5, CXXC1, SPHK2, ELOA3BP, COXFA4L2, SLC1A4, OR8K5, MIR6503, ATP6V0D1, STMP1,
SCN5A, ZFP36, VEZT, LALBA, UBR4, PKN2, NCAPD2, TMEM239, WDR88, BOP1, CLASP1, OR8H1, SPMAP2, MRPS28, CKMT1A, MIR151A, EPN1, RPL34, CABP7, RAB3GAP2, TNPO2, RBM41, TSLIG3B, ORMDL1, PPIL2,
PILRB, GATA4, DCT, VGLL3, CNGA2, ACSL3, STX6, RPL31, RTF1, COPRS, TIMELESS, GPI, SARS2, MIR6760, FAM169A, HMGA2, DCAF8, STAT5A, PRDX3, PKP1, DNAJC17, ENTPD7, MIR3153, FAXDC2, GRIK3,
MANBA, CCDC59, RNF126, MPI, AOC3, YBX3, ZC3H8, MYCBPAP, USP53, GTF3C6, INPP5F, RPS17, CROT, CIMIP2A, OTX1, NFKB2, DNTTIP2, POLR2K, TAF1, MUC1, HEATR4, SKA2, CENPU, PLOD1, TAF15,
GPN1, OR5A1, TNPO3, PTH2, ITGA2B, CMPK1, KANSL3, TCL1B, PKIG, RBM19, ATP6V1A, LFNG, CT55, FBXL6, HSPA5, COA5, PIP5K1C, CEP97, CSNK1A1, USP5, MIR3652, ZSWIM8, HNF4G, IL34, EML2,
HTRA1, TMEM145, GPX2, NT5DC1, FAM117A, MIR4279, SF1, NOTCH1, ZZZ3, CFAP65, XCR1, TTC17, MIR1203, FUT2, MOK, MIR3118-4, VPS9D1, MIR4723, EIF2B1, YIPF2, NVL, MIR6513, SACK1D, PRR14, BATF2,
UBE2N, ATP6AP1, KDM2A, DNM1L, PSMB2, FCGBP, CHRM1, ZPBP2, BHLHA15, MIR6748, KIF1C, FBXO36, ZNF492, JPT1, SMAD6, BEND7, SCAMP5, PSMD1, INTS7, GALNT15, C11orf91, NDRG2, LRRN4CL, CPT2, OR51G1,
CPSF4L, LPA, ARMS2, CHMP1A, SLFN12, TMSB10, FSTL5, ZFP14, KLF8, PQBP1, KCNH3, CCP110, TRAPPC9, HAUS2, CBY1, NADSYN1, RRP8, BEST2, UBE2J2, FBXO27, CIDEB, SPAG8, ESYT3, DDX21, MROH2B,
GREM2, RHOXF1, RPP30, ZNF286B, SPRY2, MIR33B, ICAM5, OR2A1, CHAF1A, SLC4A3, PTPA, YBX1, GSK3A, BPIFB1, HNF1B, PTPRT, FXN, MIR6813, SLC6A4, MIR501, COP1, PPP1R10, RPE, UFD1, OR11H4,
SUSD2, FAM53B, MIR2392, NANOS1, SMURF1, DCAF7, TUFM, SLAIN2, MIR6766, HMGA1, COX7B, NPC1L1, EBF4, PAX5, FAM162A, NDUFB9, PRIM2, MTPAP, NLRP1, MDC1, OR4K17, TRAF2, ZNF800, FXYD7, TTLL10,
METTL17, KIF14, LRCH4, MIR1283-2, PGC, MIR6511B1, SLC50A1, OR10P1, TPM2, MIR1250, NR5A1, EFHD1, BYSL, MLH1, RHOA, SLC25A26, RASL11B, MATR3, SPATA4, BRINP2, FRG1, ZNF606, LINC01565, POLR3B, DTD1,
GPR4, WIZ, OR11H12, CLK2, TAF10, SPMIP9, PCDH18, CCDC184, DNAI1, EFNA5, TALDO1, BET1, PDHA1, CLEC10A, PLSCR4, GPR151, ALG10, WAC, PRPF39, MT2A, SYNCRIP, DOCK7, MIR1306, FOXD2, PGLYRP2,
MAP4K1, PDCL3, USP37, CCDC112, SLC9A6, ATIC, RASA4, MIR4672, TKTL1, CYP2A7, GTF3A, TLDC2, LRRC37B, OVOL3, MIR4421, ZNF562, ITPKB, MIR671, MYL7, FNDC9, REV3L, HGS, PIGL, CKAP5, GUCA2A,
OR6C75, DSN1, CCER2, C8G, RPS18, PDIA5, MIR521-2, MIR6846, GID8, GLI4, ANXA13, ERBB3, SMIM3, THOC5, OSR1, CYB5R4, PPIF, FNDC10, SIGLEC14, UBE3D, MED4, PDCD6IP, MAPRE1, TMEM223, NAIP,
COX14, PSMA1, UBTF, LRRC3, FBXO31, CCL25, GSC, SLC6A18, MIR6777, FOXC2, MPRIP, GLIPR2, TRUB2, P2RY1, DHX38, H2AC13, JPH1, ZNF600, MIR199A1, MRPS18A, MRPL40, CTSF, MIR6126, USP54, KRT28,
ZNF473, ZMAT5, ZC3H18, HECA, DDX6, DTD2, CREB3L2-AS1, ZMAT4, HSBP1, SUMO3, ABCA5, GP1BA, MIR7151, MIA3, IPO4, RTN4RL1, MIR3183, SMC1A, FBXO22, NMRAL1, INPP1, SLC1A5, OR2A25, ICE1, CADM4,
MIR6516, GTF2E1, MIR636, MRGPRF, CYB5D2, FBXL19, ANKMY1, FBXL5, MSI1, PODXL2, CABLES1, CES1, MCM7, MTRR, GPR132, ATRN, EZH1, RBBP4, FAN1, PGS1, PRKACA, CITED1, SCPEP1, RFLNB, S100A5,
LCN12, MIR222, HCAR1, FUS, INTS5, RGS9BP, TCF7L2, CMTM7, MIR4733, PSMC6, NDUFA1, CYP1B1, XRCC1, SLC7A13, ZNF250, TCOF1, SIN3B, GPD1, RER1, TIPE2, MIR422A, OLIG2, PORCN, TLE6, KAT6A,
ZNF550, TGM7, FBLN1, SPEM2, MYOD1, SHLD2, POLR2L, ZNF493, ZNF425, PLPBP, ATXN1, CST9, ACTL6A, LTV1, UNG, TPH1, ZNF578, CHD7, GPRC6A, CIP2A, CD22, MRPL36, DARS1, CCL1, RTN4RL2,
MIR153-2, TAF8, HTATSF1, UBE2G1, HARBI1, POLG, DCLK3, OR2S2, BPIFB4, LILRB3, CLEC4E, MIR4709, GTF3C5, OR5K2, U2AF1L4, EEF1A1, H4C14, STIL, IL9R_X, BMPR1A, DEF6, TRIM41, SLC25A5, ING1, AKAP10,
MRPL17, MIR4638, SERPINE3, COASY, HEXA, FUT8, SPEF1, MIR4281, DMPK, KRR1, MIR548AC, TNK1, VAT1, WNT10B, MIR4538, RAD51AP2, GAS2L2, ANLN, GRIN3A, PLEKHB1, ATG16L2, CNBP, AGAP2, C1GALT1C1L, PCDHGA1,
SPATA31G1, MIR5572, TFAP4, MIR302D, CDAN1, SNX11, SRGAP2B, KRCC1, OIP5, MIR4444-1, MIR4632, TRMU, MIS18A, DCLRE1B, GAS7, MIR4286, PREB, GOT2, MIR4665, MIR8077, MIR296, MIR6744, ZNF518A, ERVMER34-1, CSDE1,
MIR4785, SRSF9, CGB3, SIAE, TCP11L2, PALD1, MIR339, MIR1287, TP53TG3, ADD2, ZNF99, MIR4498, MIR3943, MIR4460, MIR4428, MIR943, MIR4666A, MIR1470, MIR1914, MIR3116-1, MIR4445, MIR6815, MIR6788, MIR4322, MIR664B,
MIR3182, MIR4420, MIRLET7B, MIR6721, MIR518E, MIR8061, MIR22, MIR8066, MIR5000, MIR185, MIR4480, MIR5701-1, MIR518D, MIR4475, MIR4482, MIR596, MIR95, MIR5197, MIR323A, MIR4773-1, MIR299, MIR502, MIR4673, MIR4455, MIR3976,
MIR548O, MIR320C1, MIR363, MIR548AW, MIR4325, MIR4535, MIR431, MIR1-2, MIR7158, MIR4798, LRMDA, SAA1, ZNF467, MIR6825, ANO10, MIR137, TLL1, APOA4, DPH5, TFAP2B, KRTAP6-2, OR8B3, SLC43A3, MAP6D1, SPMIP10,
BORCS5, MIR5571, LOC100533997, MIR4636, ACYP1, COL11A2, MIR7847, KRTAP6-1, RTL6, SLFNL1, OR6Q1, CPT1A, MIR7159, ZNF121, B3GALNT1, MIR302C, MTSS1, ACTBL2, BRAF, MBD4, SAXO1, MIR6789, KBTBD8, MIR3127, CEBPE,
MIR4431, UGP2, ARG2, MIR877, OR13H1, ABCC10, NCOA7, KCNAB3, RNASE10, NUDT15, MIR8067, STK26, MAPK6, SYCP1, SLC44A1, DAB1, E2F8, MIR4423, DMTN, HELZ2, MIR5188, TMEM70, TLR2, FAM120A2P, GCNT1,
RND3, MYO3A, ADAM30, DRD5, MIR561, BAIAP2, KRTAP22-2, NIBAN1, ATP10D, RFX1, TAS2R46, MIR4481, MIR29C, CD34, ADH7, ARHGAP40, MIR6841, AZGP1, ADAMTS13, USP38, CYB5R5, VWA3A, NIPSNAP3A, FAM218A, ZNF396,
TMEM260, TAP2, TGIF2LX, TGDS, SPINK6, PKHD1, GEMIN6, MIR3975, SAR1A, RBPJ, CPE, MGAT4D, MIR2861, SDHA, STX16, GPAT3, SMCR9, HP1BP3, GAL, ZFAT, C10orf53, GDAP1, NLRP4, LZIC, MIR650,
APRG1, MIR3130-1, TIAM1, TMSB15A, FMO1, OR14J1, RPA4, KCTD14, MN1, OR2G2, BALR6, MIR548AG1, PRR16, DIRC1, NFIA, NEK11, CACNA1D, MEIOB, MLF2, OR11H6, CCL15, CFAP97D1, SPINT4, OR8D4, GPAT2,
LRRC8C, METAP1D, MIR4764, MIR103A2, GDPD2, HPS6, MIR28, DNAH6, PRAMEF12, RAB3IL1, MIR124-1, DEFB119, JAKMIP1, MIR4527, WDCP, GCAT, ACOT2, SEC14L2, SH3GL1, DCTD, FMNL1, RNF26, PRM1, MIR448, SLC35D1,
KRTAP9-8, MIR584, RARB, KYAT1, ABCA10, GHSR, NBPF11, ZNF816, GSK3B, HSPB6, GPC5, ACTA1, CD58, LCOR, GHRH, DCLK2, ITFG1, C2orf15, DAG1, KCNH8, ATRX, AQP12B, TCEAL4, APOBR, ZBTB2,
CPB2, RNASET2, ZNF652, KCNK5, SPATA8, CLCN1, GAL3ST2, NCK1, PEX7, ZBTB21, XKR3, C1QTNF9B, MLNR, BTC, CCDC180, CREB3L4, GCGR, SNX6, LNPK, LY6D, FMNL2, IL12B, LAMA4, SRGAP2, ZNF341,
MIR651, OR13C2, VCX2, C1orf87, OR8G1, AMN1, FAM177A1, DYNLT2B, AKIRIN1, OR51A2, MIR335, SLC37A2, ARMC9, CCL2, TIFA, VNN1, ZNF671, SPART, MPHOSPH8, NAAA, EVA1B, CD53, EIF4E3, HMBOX1, L1TD1,
EBF3, AGER, TMPRSS7, PPP2R1B, MIR7856, GTSE1, GYPB, SH2D4B, VWA5B2, KCTD16, ATP6V0E1, TSBP1, PI4KA, MIR4510, FNIP1, CTIF, OR4A5, STAU2, CCL27, KCNJ2, KCNV2, BRS3, YWHAQ, OR2B2, ASCL5,
BBOX1, PLA2G4A, PIGY, MIR4492, MIR3977, ZNF781, VAMP1, CHRM2, EPHA7, POM121C, TMEM37, KRTAP5-6, UTS2B, MIR924, NMRK1, LRP5L, CARD19, KCNE5, AP5S1, ZBTB5, RSPH4A, COL23A1, USP33, OR51V1, OTOF,
MIR4677, TIPARP, FEZ2, FSIP2, OPN5, UFSP1, SYT16, RASGRP1, BTN3A3, MIR1827, GALNT18, CLCN6, CDK19, ELAVL2, KLF5, CEP19, MIR5010, CA2, CSN1S1, MIR644A, PLS1, SLC25A2, H2AP, MIR221, SDR39U1,
TARM1, KIF9, ELOA3P, SHMT2, MIR380, MIR7977, EXTL3, TOB2, TESK2, PPHLN1, MIR3689F, COX7A2L, SAP30BP, APBA1, BMP6, LRRC32, PYGM, LIN7B, FASTKD2, TANK, MIR3660, KIFC2, MIR190B, TNFSF10, ZCCHC3,
KCTD6, SOS2, TGFBRAP1, MIR3606, LRFN1, CORO7, NUDCD2, WLS, PVALB, NENF, MIR1184-1, MUC7, CD74, SPMIP8, ZC2HC1A, MCHR2, MKLN1, BGN, CTSB, COX7A1, RALGAPB, MEGF6, NHSL1, HS3ST6, PTPRD,
EPHB4, OR1N1, MYOCD, PTGR3, CABP4, ZNF420, ZNF98, INS, STARD9, TDO2, GJB1, TGIF1, MROH6, GH1, H4C1, NWD1, FAM107A, RSPH1, SPTBN1, ARHGAP29, UNK, TSPAN17, CARD11, GLYR1, ACER3,
MMP20, AQP1, PNPLA7, POU5F1, TNIP2, HOXD9, KAT14, SHROOM3, ZNF891, SLC17A9, FAM43A, KLHL24, TMEM161A, KAT2B, NAB2, UBE2L6, B3GNT4, KLHL9, TENT4B, CIMIP1, KRTAP10-2, MS4A6A, LTAP1, SLCO1B1, GTPBP2,
FAM229B, PLCB3, DYNLT3, MPC2, DRC1, OR6B2, TAC3, FEM1C, NALF1, YIPF5, MIR3188, ATPAF1, NTAQ1, SH2B2, VPS26C, RTP1, SHOC2, OR56A3, ZFHX4, CDADC1, RAMP2, AMPD1, FGFBP1, NEGR1, ASMT_X,
IFFO2, ORM1, RCN2, LONP2, MIR8057, COL2A1, IL11RA, HSPA6, ANKDD1A, AP1M2, SLC2A2, WIF1, ZNF320, ABHD17B, HBG1, LRRC74A, ABRAXAS2, TRHDE, PTPRH, SPATA46, SIDT2, BICD1, UBE2F, C15orf61, SRSF5,
OR8B12, DYNC2H1, PREPL, N4BP2L1, IFT80, ARHGAP45, CASP9, PAK3, OR2T8, AGRN, ATF7, OAS3, USP14, ZNF475, TGM2, SNX30, NACAD, DNAH14, SPARCL1, IFT140, SAMSN1, RAP1B, ELFN2, SLC35H1, PTGES3,
ZMYND19, SPACDR, ATAD3B, CLGN, GRM2, ZC3H11C, WAS, DHRS12, ATF7IP2, LYPD2, TXLNA, DNAJB7, ZNF680, PIAS2, RAB5C, TPRKB, KCTD19, DEPDC1B, PID1, CD3G, SLC35B2, CCNB2, CSMD3, GBP3, NUPR2,
MAP3K13, ATXN7L2, FOXR1, KCNJ13, TMEM179B, ZNF682, MAB21L1, APOBEC3G, CHRNA3, DYNC2I2, C9orf85, SLC1A7, JOSD1, PGBD4, FOCAD, HSPB8, UPRT, DACT1, UHRF2, TMEM38B, FGF4, TXNRD3, PTEN, ISLR2, SERPINA3,
DPP6, CHAMP1, BAG3, TMTC3, PCDH1, PPP3R2, ANKFN1, APOBEC3B, YY2, ATL3, GIPC2, MIDEAS, RAB32, IFNW1, TSC2, FABP4, POU3F1, GPR156, C1orf198, CASP14, PBLD, RHBDL2, IGLL1, ARHGAP35, TEX22,
TMCC1, EPM2A, PTER, CNGB3, PRSS54, ANKRD44, MIR193B, CTTN, MIR6823, CEP95, TSG101, BCL10, ANKRD12, GLB1L2, CABP5, OSTF1, ZBTB10, FAM217A, OR56A5, APC2, GPC3, NAP1L4, ZNF704, ETS2, MTMR6,
CHCHD5, TLE1, FBXW11, RAPGEF4, KCNJ11, SKI, UVSSA, MAGIX, NTHL1, CD200R1, CD55, FCHSD2, SDS, CNOT6L, PPP1R3D, IRAK2, CPT1C, ZDHHC2, MIR4489, NAA40, TSPAN9, GABRA4, CYTH4, NUDT6, GGT1,
MPZL3, FAXC, PADI3, TCEANC2, STYXL2, IQCF6, PICALM, PDCD7, COL6A1, FNBP1, NOS1, CD79B, LEKR1, GNPNAT1, LRP8, YIPF3, IL25, CASQ2, CCT8L2, OR5K4, PRMT6, CWC27, CFC1, SARAF, SUB1,
OR11H2, SHISAL2A, PLXND1, PIRT, MC3R, RNF150, TLR8, TPMT, ATOSA, MIR576, OR5AR1, RCAN2, FAM110A, ZNF80, RCC2, OCSTAMP, YWHAG, CLDN8, ESRRG, ATP6V1C1, FUNDC1, SMIM29, COX8A, SEPTIN14, SNTB1,
KMT5C, PIP5K1B, DCBLD1, OLFM4, NAT8B, UBE2V2, PTP4A1, LMLN, COX18, HAUS6, PRR13, ARL3, TBX22, KIF13B, LCAT, CD163L1, PLEKHG5, EHD3, TMEM14C, GABRG1, ZNF232, ZNF846, MIR5680, GLUD1, C8orf34,
TFAP2C, TMEM9, PCDHB3, GSTA2, LGR6, ANGPTL2, CHCHD7, IRS4, EEIG2, KCNN2, HOATZ, MIR601, DOCK2, GON7, SNRPE, FUT4, DNAAF8, UQCRH, IFIT2, MIR96, RNF214, CARD14, TMEM42, CLSTN1, S100A7A,
BEX5, RUNX1, GJD2, PANK1, MIR8088, NAPG, SH3BGR, PRAMEF18, TRADD, TM9SF3, UBL4A, CHRNE, ZSCAN30, IGSF6, ZNF616, C11orf24, TRIM62, TRPC1, MIR7156, FKBP7, MIR6082, CLVS2, C19orf67, FAM43B, RIDA,
VPS13B, PRR21, SRA1, ZDHHC4, CRTAP, LRRC57, FOXD1, TMCO1, PRAMEF20, HOXB4, EML6, WBP2NL, C1QTNF6, ST3GAL5, RBM4B, TMEM147, UBE2K, GOLM2, APOBEC3H, NAA16, SLC6A14, KRT71, SLC9C2, MAGEC3, EPC1,
NKX2-3, PCBP4, NRK, NXF3, PRPS1, MIR4676, DMAC1, EDN2, ENAM, USP47, ADAT2, TNNI3K, ZNF658, TCF24, LRRC58, MORF4L2, NKRF, SCARA5, FBXL13, GPRASP1, SNORC, MORC4, GPR15LG, ADSL, ARID4A,
CNNM2, DLGAP3, NTM, USP17L15, PGAP3, MIXL1, TRIM3, SETDB1, SPR, KDM1B, SUCO, CDR2L, LYRM9, HNRNPCL2, RAB3B, KRTAP20-1, ZNF280A, RASSF4, FHL5, ANXA5, ANGEL1, DEFB112, TMEM82, PCK1, CCDC172,
SPEG, SLC35G5, GMIP, TRIM49, CCDC66, OR5P2, TMEM221, SLC1A1, AK5, ZNF705A, MGST1, AP2S1, DCAF8L2, MIR191, ANO4, ZNF451, FSTL1, ARHGAP21, SOWAHB, LRWD1, MICU3, EPHB3, GUF1, PRR3, TMEM220,
SLC9A1, HS6ST1, MIR3198-2, AP2M1, PRPF40B, CHCHD3, RMC1, CPS1, ARSH, CSTL1, TEC, MIR450B, GALR1, PTBP2, CYP17A1, DNAH5, ACAA1, KIF1B, PLEKHA2, RNF130, ROR2, OLFM3, LUZP4, SOX6, CASQ1,
ZP2, LRP11, TSPAN12, KLHDC2, BDKRB2, SLC5A7, TMPRSS11D, MIR1279, GALNT1, IDUA, MIR1539, PRORP, SLC27A6, LAMC1, DEFA5, BCL2L15, GPC6, NLRP10, ATF7IP, BIRC8, PALMD, C5orf46, EFCAB9, OR10J3, GPR50,
LRRC17, ZNF217, CLOCK, CCDC14, SLC66A1, MAGEA6, LGALS8, NR2C2, POT1, DNAI3, MIR4693, RBM42, FBXW4, RBM38, FCHO2, OR10C1, RNF145, ACSS3, C6orf118, KRTAP4-7, GNRH1, IFNA1, HSPB9, FBXO43, REV1,
TBC1D22B, MBTD1, CRABP2, RGS22, GPR12, MIR628, AGBL5, ATG10, TPD52L2, CD93, ACAD10, ZNF395, RAB18, RDH10, HEPHL1, SLC25A33, ERO1A, MBNL3, MIR3927, GPR87, EPPIN-WFDC6, LMF2, ATP2B3, SELENOH, PAGE4,
RMI2, RC3H2, TMEM150B, NKAIN1, CFAP47, ATP11C, MSANTD4, KLF12, ZNF582, CXCL3, CISD2, PSKH2, TRPV1, RPS6KA2, TTC21B, SRSF1, CKAP4, MIR4316, OR52E4, CCDC136, DHX29, SLC9B2, TNFAIP1, RELT, MATCAP1,
ZNF566, MIR3936, FZD7, AKAP12, NEK7, HOXC13, SIKE1, POU6F2, ARL13A, WDR35, LRRN1, SLC22A2, ZMYM5, NANOGNB, LRRTM3, ZNF511, PLAAT1, ZNF404, JADE2, ADRB3, MIEF1, PTBP3, AGTRAP, MDP1, OR1C1,
ALG1L1P, CNEP1R1, CD1A, ZBTB16, COL14A1, PDZK1IP1, FGF6, RBM5, PRRG2, MIR4799, SPO11, USP27X, SAXO2, HOXA1, EDN1, BBX, SHISAL2B, FIBCD1, PSG4, ZNF791, PDE6B, ARPC5, MIR4694, RB1, MIR4472-2,
TMEM254, TIMM9, EFR3A, FECH, NRAS, DTX3L, CERS5, RBM45, TRIM42, RAB11A, ABL1, MIR9-2, UBL4B, MIR5581, PLXNB1, YWHAE, ARHGEF19, SLC25A52, BFAR, KCTD13, NAA11, HYAL4, TSPOAP1, LAP3, DPH7,
STX19, PLA2G12A, MTERF2, APOL4, CLDN1, MIR938, RBP2, MTRNR2L4, FAM168B, GABBR2, NIBAN3, NECTIN3, ORM2, BCL2L13, ZNF540, ARHGAP5, EBF2, HERC4, MSL1, MITD1, C8orf44-SGK3, RAB33B, TMEM178B, EIF3L, CEP68,
NEUROG2, LEPROT, AAMP, LPCAT2, HP, EYA3, TSPAN18, ZSCAN5B, 100616458, MIR548P, STAG3, MYH11, EBF1, C1orf210, ZFP37, SMOC2, MIR4708, MIR3120, RP9, SRPX2, MIR106A, ASPH, CLDN4, SYAP1, MIR548J,
SFRP1, LIN28B, DPEP2, MIR4317, FAIM, LRRC42, BLNK, PITHD1, FRRS1, OR5K1, CD9, KLK7, EGFL8, NUDT18, KCNIP4, TMEM187, SH3BP5L, NUDT7, DHRS7B, TEDDM1, PRAG1, MAN2C1, FRS2, PCDH20, ZNF639,
LHX9, KPNA3, CDC20, KIF21B, NT5E, MIR620, OR13J1, PNMA3, AMDHD1, ZNF574, NXPE3, TBCCD1, MAGEA8, RASSF9, DOCK11, SLC6A20, COL15A1, NEK2, RCE1, MAGEL2, RARG, ANTXR2, PDE8B, AJAP1, ZNF615,
IQSEC2, SNRK, LRRC8A, SEMA6A, AMBRA1, SORT1, MIR6802, RADX, PSMB10, SLITRK2, HHIP, CYP11A1, PADI6, ZBTB41, KRTAP13-1, SLC35E4, SLC2A8, TG, H4C2, EHMT2, AVP, CAMKMT, SETD7, MUCL3, LYZ,
MIR4276, ATP11A, ECM2, hsa-mir-3669, ARMCX5-GPRASP2, PRELID3A, MYF6, NLGN4X, C9orf153, RNF146, STOML3, TAS2R9, TCAF1, FLNA, EBLN1, WASHC2C, MANEAL, MIR3177, CD274, STK38, MTNAP1, MIR657, MIR4528, CDKN2B, ZIC2,
BTN1A1, PGBD3, THBS4, LINC03048, MIR100, MIR4745, TLR1, SPATC1, CRIP2, IGSF9, TMEM52, ZNF816-ZNF321P, SHISA5, GTPBP1, NRP1, MIR6807, KRTAP5-8, TSPAN5, ZFP36L1, MIR8063, MOSPD2, SPRR2F, ARFGEF1, FOXG1, RUNX1T1,
ANGPT4, ARL14, TMEM53, PRH1, IFRD1, ABHD16A, PTPRCAP, MIR6827, LRRC1, PKD1, ACOX1, TSC1, WNT2B, PLAAT2, EOMES, H2AC12, CWF19L2, COPS7B, MOB2, TRIM2, SERTAD4, NRGN, MIR4454, MYO9B, GCNA,
CA5B, APOE, MIR548AM, GLIPR1L2, NAALAD2, SLA, PPDPFL, ATP5MC2, RHEBL1, OXSM, CLTCL1, LRRFIP1, GGH, PLAC8, MIR4719, EPHA2, PARD3, PHEX, LATS1, CUL5, UGT2B4, H1-1, KCNB1, RALGAPA1, TMEM132B,
WDR70, GALNT2, MIR6855, NOSTRIN, KLRC4-KLRK1, HRH2, KIRREL1, PTPN14, TOP3B, RAG2, RAP2B, MIR1908, TIMM21, KRABD2, TLR10, FLJ45513, ZNF365, FAAP20, CFI, REG4, ZXDB, LMNB2, RIPPLY3, ITGB1, DDIT4,
AMOTL2, TP53, ACAD9, HIPK3, RIT1, HNMT, ZNF552, MAP4K4, LGALS3, MIR5689, LATS2, MIR3672, FGB, TBL1Y, NBPF6, ZNF549, CAB39, MIR513A2, RP2, CATSPERD, SPACA1, IL6ST, PDCD10, BPY2C, NF2,
SFT2D3, 100302165, BCL6, TDRP, PDXK, TMCC2, TAOK1, NR2F6, PLXNA1, H2AB2, FRYL, NPIPA5
